# CPC005 MCF7 6H-phccc-10.0

Organism: Homo sapiens
Source: Enrichr library LINCS L1000 Chem Pert
Set type: genes differentially expressed after treatment with a drug or compound
Resource: https://clue.io/

Up-regulated or higher (12):
CD93, BIRC3, CLN5, NPY4R, BRD3OS, COL4A3, AMDHD2, EDA, AKAP13, CHERP, ABCB6, ECD

Down-regulated or lower (9):
- RHOV (ras homolog family member V)
- ELK1 (ETS transcription factor ELK1)
- RFX1 (regulatory factor X1)
- ATXN10 (ataxin 10)
- LHCGR (luteinizing hormone/choriogonadotropin receptor)
- NR4A3 (nuclear receptor subfamily 4 group A member 3)
- SPPL2B (signal peptide peptidase like 2B)
- SRC (SRC proto-oncogene, non-receptor tyrosine kinase)
- IL6ST (interleukin 6 cytokine family signal transducer)
